Gene list: CRCGN016_MCF10A.WT.HP_24H:K07
Species: Homo sapiens
Database: Harmonizome dataset Carcinogenome Chemical Perturbation Carcinogenicity Signatures
Description: trichostatin-a 10.0 um perturbation at 24 h in MCF10A.WT.HP (Carcinogenome)
Set type: small molecule perturbation
Association: gene-small molecule perturbation associations by differential expression of gene following small molecule perturbation
Measurement: gene expression by L1000 assay

Increased expression (1000):
RAP1GAP, HMOX1, FOXO4, PLA2G15, WFS1, GAA, DNM1, ST3GAL5, ALDOC, SKIC2, MCOLN1, KCTD5, ALAS1, FGFR4, PHKG2, CDPF1, GOLGA7, PTPN1, RMC1, INSIG1, TMEM50A, DNAJB1, OCEL1, NOSIP, NUCB2,
CDKN1C, GNAI2, KLHL21, TCFL5, ABCF3, STAT3, PRAF2, YIPF1, POLD4, FOS, RBKS, VPS11, TUBB4A, ARFIP2, IGF2R, CASP9, VAT1, DYRK3, TUBB2B, TIMP2, H2BC21, PIK3R3, USP20, ID2, CDK5,
GABARAPL2, DNAJB2, FAM117A, TBC1D10C, CEMIP2, UBE4A, TM7SF2, BNIP3L, ATG2A, AAMDC, DFFA, FIG4, SDF2, RING1, ANO10, STX1A, COMP, STXBP1, CTSA, GET1, IDUA, HDAC5, PIGT, SQSTM1, MMP1,
AKR7A2, CCDC92, GMCL1, HADHB, MOSPD3, VPS8, MYLK, LCMT1, AGBL5, LOC112694756, SERPINE1, PEPD, CYB5R1, ABCG1, PDE6D, NPC1, ACLY, WDR19, MSH5, SPAG4, TTLL1, DDX24, LDHC, MYL9, KIAA0513,
IGFBP3, SETD3, TEX2, TBPL1, NFS1, SMYD3, SSBP2, POLG2, LIN37, DHX16, RSU1, BPHL, ATG4B, RAB3A, CATSPER2, RTF2, CLEC16A, PLD3, LGMN, SPSB3, SLC8B1, NIT1, SLC25A4, SEPHS2, ABCA7,
RAB4B, CLBA1, HSPA1B, GALNS, KIF5C, CARMIL1, SLC2A6, KLHL26, P4HA2, MAP1LC3B, ASAP3, MARCHF2, TESK2, ADRA2C, LRPAP1, IZUMO4, FYN, CDK5RAP3, WASHC5, WIPI1, NFIL3, PGPEP1, ZNF331, HDAC3, ISG15,
FAH, MYO9A, DKKL1, CALCOCO1, ASB6, KPTN, GNB5, CYB5R5, PBXIP1, SENP2, MAP3K3, MAN2B1, APBB3, CEBPA, RNASE7, MAOB, GRN, PFKFB2, CCNA1, SLC22A17, DIABLO, GOLGB1, KIF3B, HINFP, SYNGR3,
ENAH, MAN2B2, FAM50A, HMGCL, HLTF, OSBPL9, CTR9, GDI1, IFI6, SLC25A44, CDK2AP2, RRAGC, ZCWPW1, PACS2, NDRG3, CALU, APLP1, PPFIA3, SMPD1, SNIP1, VAMP7, CDIPT, TRIM62, SARAF, PPP2R5B,
HERC1, ACAD10, CYB5R3, CLTCL1, RRAS, FBXO2, HSPA1A, CHMP1B, APBB1, COG4, PGAP6, SNAP29, GNS, CHKA, ASMTL, PAFAH1B3, STIMATE, TMCO1, KCNH2, HAGH, METRN, COG2, CUTA, WDR45B, GCC1,
PJA2, SMARCD3, NIPSNAP1, CIB2, SYP, CMTR1, PSMD2, MKNK1, DOK7, CSRNP2, PWWP3A, GADD45B, LZTR1, APH1B, ZDHHC14, ATP1B1, RNF103, ROGDI, MACO1, CTSF, RUNX3, NME5, ZCCHC24, CALCOCO2, WIPF2,
EPHX1, RRAGA, KCTD13, MAST3, CADM1, TMEM59L, FDFT1, FDXR, MAPK3, SNTA1, SCPEP1, NBAS, ADGRL1, UBE2L6, FAM8A1, TRAK2, CCDC28A, RTN2, RAPGEF6, WHR1, HSD3B2, TMUB2, POLR2J3, TSNAXIP1, OSBP,
EPB41L2, NME7, ABHD6, PZP, MARCHF3, DXO, SH3BP5, PCBP3, HECTD3, TMEM53, DNAH3, SLC38A12, H1-2, BNIP3, TENT5A, DHCR7, MALT1, SMIM29, BBLN, STX12, ABCB6, POP5, COX7A2L, RASA4, SLC9A5,
STUB1, DHX40, ACTR5, HABP4, GALNT10, DZANK1, USP8, INHA, MEGF8, EXTL2, SEPTIN6, PIEZO2, NXPH4, RNF5, PI4KA, TKTL1, WIPI2, ABCC10, ALDH6A1, MARK4, ABHD8, CANT1, TMEM59, PEG10, TEX14,
RABAC1, RTN3, NQO2, FOSB, ELOVL5, TNFSF9, PRKCZ, SEMA3G, STX5, PRSS53, IFT52, EFHC1, MAPK8IP2, KCTD17, MOAP1, PCMT1, UAP1L1, SDC3, H2AC6, COLGALT2, PRSS23, CRELD1, SURF1, TOR1B, TPST2,
KDM5B, INTS11, OGFOD2, P3H1, FBXO42, P4HB, CCS, RABGEF1, RIC8A, GNG7, SLC6A16, ATP1B2, RNF114, ACAD8, DRC9, APPL2, MYLIP, GPX4, IFT88, LMTK1, NGFR, OTUB2, TRIM37, UNC5B, PCYOX1L,
PHF1, MGST3, HECTD4, HPCAL4, BSDC1, NDUFV1, SPATA2L, RGN, RAD17, PINK1, VASH2, FXYD7, PARP6, CTIF, PTTG1IP, KLHDC4, TBC1D17, TUBG2, CYP17A1, TECPR2, GAL3ST4, ARHGAP4, RASL11B, IFT81, PSENEN,
PDK2, SERINC1, SNAP25, WDR7, BAHD1, TRAFD1, SNAI1, JARID2, CKB, CAMLG, CTNNBIP1, PORCN, MUC13, HEBP1, MAPRE3, HERPUD1, YIPF3, RNFT2, CEP131, ZER1, ATF3, MBD1, GCC2, HSFX2, TRIM23,
NELFE, KYAT1, EFNA3, PRAMEF13, RASGRP2, PFKFB3, YPEL5, RRAGD, GNAZ, MICU1, DGAT1, FAT1, GPR137B, ALPG, INSR, RUBCN, NTRK1, COX6A1, KCNK3, DLGAP4, TSPYL2, PLEKHO2, TMEM132A, YJU2B, NDRG4,
RAB6B, GSTM4, BBS9, SAP130, MTMR14, MXD4, CDK19, MPPED1, VSIG2, ROM1, GLRX, DHRS2, BBS1, PHF7, GARRE1, RELB, MTOR, MTCH1, WHRN, TTLL7, ARMCX3, DLGAP3, ARL3, MAGEB2, COPB2,
FRAT1, ARSA, SERPINA5, SSR3, GCDH, SNAPC2, HCFC1R1, KDM5A, NSF, SLC25A20, ZC2HC1A, TP53BP1, PIGQ, CLCN7, LRRN3, TMPRSS15, HAND2, BAG6, HIP1R, NCALD, NME3, FARP2, QARS1, CD163L1, GRAP2,
FECH, TMEM135, FASTKD5, COG5, KATNB1, SYN1, NPC1L1, HMGCR, PCYOX1, TSC2, CRLF1, TTLL3, SEMA4F, KIF3C, DLX2, SPG11, FYB1, CRYZL1, OGDHL, ADAT1, PLXNB3, RBBP5, VIPAS39, MPC1, HEATR6,
SIK2, PHKA2, WDR47, TTBK2, NDRG1, TAGLN, GFOD1, CLCN6, RPS6KC1, PAPSS1, CHGB, TOM1, CCL3L3, WASF3, NBPF3, TRIB2, CYP21A2, EIF2D, AKR7A3, RIOK3, LIN7B, DPP8, UBXN7, WRAP73, DDX27,
ARL17B, NISCH, SMPD3, SIRT2, WDTC1, GTF2B, RUNDC3A, CITED2, PIK3C3, TERF2IP, CYBC1, PLPP6, STIM1, HSD17B8, IRF7, SKI, ITFG1, MMUT, HADHA, TENM3, GSTA3, CDK11A, CHST12, STAT1, SPINK2,
PALM, ASAH1, DMPK, KLHL24, TMEM35A, RENBP, C6orf89, CD55, UBN1, P4HA1, DYNC2I1, TSPY2, ANKS1A, PLPPR2, CETN1, MMP24OS, APOA4, INPP5K, ELOB, IL11RA, JUND, LMF1, VASH1, ACOT8, RNF34,
MAPRE2, BCORL1, ASCL3, TIMM22, NTM, PREPL, ZNF277, TSC1, EIF4A2, TLE6, FER, MICALL2, MKS1, BBS4, KIFAP3, ASIC4, BTG1, SNED1, OTUD3, VKORC1, BMPR2, KCTD2, AMHR2, CST8, CARD9,
SSR4, STUM, ATP6AP2, PMAIP1, KIF3A, LSR, CACNA2D2, TCTN1, ATP1A3, LILRB5, PPP4C, SPAG9, CD3E, UBTD1, PRKAR2B, DYNLT3, MAP1B, SNN, ARHGEF18, RNF25, MFGE8, SHARPIN, SNRNP25, FBLN5, PSMD4,
LRCH4, CNPY4, CTSW, CLDN9, VRK3, RAB26, KLHDC10, ANKRD11, ABCD1, MAF, PKD1, SERPINI1, CIRBP, DUSP10, LEPROTL1, MTCL1, PDZD7, PAOX, ZNF281, CNNM2, RER1, PPP1R16B, SNAP23, FTL, SOX4,
ZFP36, AGER, MICA, TTC3, TBX3, PLAAT3, ELMO2, SLC35E2B, WDR44, SLC46A3, IFT20, TMEM120B, TMEM127, VCY1B, GSTM3, KIF1B, SEC14L5, RHOT1, DNAJC4, HAL, ABCB9, MSRB1, YBX2, KLHL27, PIGG,
ATP6V0A1, EGFL7, PLCG2, GALT, TXNRD1, LOC107985101, TK2, NRDC, AKTIP, HPS5, HOMER2, IL11, ULK1, ABCD3, LTA4H, RAB11FIP1, BCL7B, SFTPA2, WNT11, CD33, BUD31, CYP11B2, KCND1, GPATCH1, SIPA1,
ZNF394, TUSC2, SLC17A7, CDR2L, H2AC25, ZBTB48, FGFR1, ACSBG2, ERCC2, KATNA1, ODF2, ARPIN-AP3S2, STX7, TUFT1, REEP2, BICRA, PAIP2B, UNC119, GLO1, ATP6V1E1, NPHP4, ICAM4, MPV17L-BMERB1, CHGA, ARHGAP29,
TTC13, SCGN, RASA4B, SYT12, ALDH2, KTN1, TLN2, ANTXR1, ATP6V0E2, MAGT1, TRIM24, NUP133, PIK3R4, NR4A3, FAM53C, HS1BP3, GRIN2C, ENPP4, GPR37L1, ATP6V1G2, C1QTNF3, MUTYH, DCAF13, SIX1, MSX1,
NOCT, KIF17, MMP24-AS1-EDEM2, NPTXR, AXIN1, LSM14B, HERC5, CD37, UFD1, PNPLA2, GATA2, DOK1, HCFC2, NUCB1, PMM1, TCN2, CDKN2D, CEPT1, COMMD9, MIDEAS, UBR7, IDH1, PIERCE1, CSNK2B, GNA12,
ZW10, FGF9, ZNRD2, COL1A1, MLF1, AQP5, AHCYL1, TCEA2, PPM1D, NCK2, MPPE1, GBA1, TSG101, SPRING1, PCSK1, PPIP5K1, UCP2, FUCA1, RNFT1, ABCA1, WFDC1, SSBP3, SALL2, CTF1, SLC67A1,
ALX3, PFKFB4, EGR3, VPS35, TIMM10B, NSUN5, RNF122, ACD, GLT8D2, AGAP1, PSMD13, SLC7A9, CEMIP, CBX7, PMP22, MMAB, C2CD3, CD101, SKIC3, DDX19B, CLTC, OSBPL2, SEC22B, MLEC, GSDMB,
SPATA2, PNMA8A, ESS2, ARSF, TPCN1, SLC50A1, MADD, PNPLA3, TRIM45, ERCC1, LAMC3, CEP104, NPRL2, CCDC25, BAMBI, UNC13A, LMAN2L, DAB2, PPOX, TCP11, MFSD1, CHI3L2, SIN3B, SMARCA1, FTSJ3,
AQP2, SEMA3A, STX2, DCTN3, MAP6D1, NHERF1, ANKRD27, PPP1R2, CALCA, KIAA0319L, NECAP2, DNAJC6, ZFAND3, KDM6B, TFRC, SSTR3, CNTN2, PPP1R15A, KIF21B, PHOX2A, NFKBIL1, KAZALD1, ANKZF1, COL21A1, CTC1,
VWA1, NECAB3, SREBF1, S100PBP, CRX, CPM, CUL7, CYFIP2, AACS, CORO7-PAM16, PLCD1, EXOC2, MFAP1, YIPF5, CEND1, CSNK1G1, IFI30, MRAS, AGO1, MSI1, ZCCHC14, POMT1, PTOV1, GRK5, RET,
LDHA, EFR3B, ZNF76, SEMA6D, BCAS4, APLNR, ELAVL3, NGB, CHMP5, RGPD1, BPGM, RPS6KB1, UBXN1, SGCE, DGKD, ABCA3, EIF4A3, ZNF324, BTBD3, KLK1, CADM4, TMEM45A, PPP1R11, MAPK8IP3, SAP25,
SNRNP27, ATP6AP1, PCDH17, AP5Z1, ERI3, ZNF536, BLTP2, MED13L, ZKSCAN5, PDPK1, NCOA1, GAGE8, CRISPLD2, SCCPDH, SGSM3, TSPAN7, COL9A1, NADSYN1, PSEN2, SULT4A1, VPS16, GOLGA8A, TRIM3, MOCS1, MCCC1,
IRF2BP1, RECK, SLC7A7, ZIM2, ZBTB40, CHSY1, ETV5, BBOF1, SOCS4, PRX, TSHZ2, AGTPBP1, CPLX3, CHMP2A, ACBD4, ATP7B, TAF1C, NAPSA, PIP5K1C, CCN3, SIRT4, LRRC36, SEZ6L2, RSRP1, PLEKHM2

Decreased expression (1000):
CCNA2, SLC35F2, DCK, BASP1, KIF4A, CDC20, PLK1, KIF20A, UBE2C, FABP5, CCNB2, ASPM, KEAP1, DERA, ADI1, MYC, STAP2, SPAG7, ELOVL6, PCBD1, FOXM1, DDIT4, CDK1, CCNB1, KIF14,
AURKB, CDC25B, C1QBP, KIF11, S100A8, AURKA, BIRC5, DLGAP5, TUBB6, MAD2L1, PSMB8, TTK, LPGAT1, POLE2, DEPDC1, MICALL1, SQOR, CEBPD, TMEM109, ISOC1, SMAGP, CDCA3, HMMR, TOP2A, SUV39H1,
ZWINT, NUP85, SPC25, HMGB2, PGM1, TLCD3A, HJURP, KRT14, CENPA, PFN1, CHEK1, CDK4, FGFBP1, LMNB1, MCM3, FBXO5, KIF23, KIF18B, NCAPH, SORBS3, MKI67, TEX10, CKS1B, STMN1, MYBL2,
RACGAP1, TCERG1, PBK, DCTD, NDC80, TRIP13, TPX2, NOP16, PSRC1, PIMREG, CBR3, SCRN1, NSMAF, MINDY1, CLN6, TP53, CDCA8, ANP32B, INPP4B, TSEN2, SHCBP1, MRPL15, NFKBIA, TIMM9, PUF60,
PMM2, PPRC1, VBP1, TACC3, ATF5, TROAP, ECT2, SYPL1, MCM5, SMNDC1, MORC3, PRC1, KIF15, MSRA, ANXA1, GAR1, PSMG1, CEP55, KIF18A, ABCE1, DNAJC9, NUSAP1, JADE2, ERCC6L, GJB5,
TEAD4, TMEM267, ARHGEF5, BID, ESRP2, YEATS4, DEK, RAB25, PSMB6, GSTO1, PYGL, FXN, RRM2, TMPO, NETO2, WDR43, CDKN3, BLCAP, HMGB1, GTSE1, RAD51AP1, NCAPG, NUDT15, PSMC6, FASN,
SMC4, MRPL12, RAN, PLSCR1, FEN1, PLP2, CTSL, NFKB1, ALDH3A1, FIRRM, MCM9, PUS1, EXOSC8, CDCA4, NEK2, H2AZ1, OIP5, PHF2, HNRNPA2B1, KRT13, IL1RN, REEP5, NEIL3, MCRS1, MAK16,
MRPL24, IVL, MGST2, FHL2, RFX7, TSPAN4, PMF1-BGLAP, METTL1, FOSL1, PDSS1, PKP3, CTDNEP1, SGK1, TMPRSS11E, CD58, YKT6, CD320, BORA, BARD1, KRT5, LRRC41, MRPL58, SPRR1A, GINS2, BRIX1,
CNDP2, GPR87, MRPS7, CENPN, IRAK1, ITGAE, SLC25A13, MPZL2, EFHD2, SINHCAF, MBNL1, MCM7, MZT2A, PLK4, PTTG1, MAPKAPK5, ARHGAP11A, PCNA, IL1A, SREK1, NUP54, KRT6A, SPRR3, POLA2, IRX4,
STAG2, FANCI, TRMT11, AIMP1, NCAPD2, XPO1, NAT10, NMI, CHEK2, STAT6, SNRPA, MSN, IFI16, SENP6, MELK, LAD1, CDT1, IGFBP6, GINS1, SNRPE, MZT2B, DNMT1, SMPD4, SPINK5, PRCC,
DTYMK, TMPRSS11D, IMP4, HNRNPM, HNRNPAB, MANEA, PTPN20, SPRR1B, CTCF, ST6GALNAC2, RAD23B, BAZ1A, MLLT11, TK1, ELAC2, SKA1, SOAT2, CENPM, CRYBG1, BMAL2, ENOPH1, PPP1R14B, RBL1, EIF4E, ZCCHC10,
RHCG, GTPBP8, TPBG, SRSF2, ERH, LSM5, CENPE, RBX1, FERMT1, GPSM2, PTPN3, TRMT5, GTPBP6, TMA16, CDKN1B, MRPL23, EMG1, UBQLN2, GINS3, ACOD1, TIMM13, HSPD1, LBR, DCAF17, ST20-MTHFS,
DSG3, SPAG5, UPP1, PRR15L, TRIM22, VRK1, SRSF3, SP3, SPRY2, H2AX, KCTD9, HMGN2, UCK2, HMGA2, RFC3, PRPF38B, KLK10, TLR3, PA2G4, SLC35D2, DAZAP1, CKAP2, RAB38, MPDU1, DDB2,
SESN1, SNRPA1, PTPN9, PCF11, CDC25A, MRTO4, TIMCC, KRT15, ARPP19, UQCR10, REV1, TMSB15C, TIPIN, GEMIN4, RBM14-RBM4, RPN1, BRCA1, EVPL, PFAS, MRPS2, ATAD2B, YARS2, GADD45GIP1, MOGAT1, AKAP8,
MMP14, IFITM3, MDFIC, EOGT, APOBEC3A_B, ADH5, PARPBP, ARHGDIB, S100A2, WEE1, IFNGR2, PPP4R1, CMAS, BUB1, BLOC1S1, CUL1, BANF1, STX17, HDGFL3, EIF5, NDUFAF4, CENPF, SPDL1, CSE1L, PRDX4,
DSG2, PSMA3, PTGES3, SEPHS1, EMC6, TM9SF3, MAP4K4, CASP3, PGAM4, HNRNPA3, PRMT3, MYO19, CKS2, RCN1, DBF4, CRCT1, MYO5C, ELP5, POLE3, DUT, APOLD1, INAVA, TMOD3, IL4R, CCT5,
FASTKD2, RYR1, FLOT2, NOL8, GNL3, TIMELESS, RFWD3, SMAD3, ACOT2, SOX15, SRMS, SERPINB13, ADORA2B, PAICS, DDX39A, HSPB1, LANCL2, FIS1, TARBP2, HDAC2, NDUFB2, SH2D4A, NMU, SLC39A1, BAG3,
MRPL3, BNC1, BDH1, DKC1, TSKU, ANXA8L1, SYNCRIP, RAD51, BCAP29, IARS1, TGM1, MCM10, NIT2, IRF2, ASCC3, KLK13, ANXA3, TMX1, PON2, CNBP, MYH2, APIP, NIP7, SPCS3, HMGN1,
CRNN, MCMBP, BUB1B, TRIP6, POMK, EPHA1, RRAS2, USP1, TBC1D2, CNOT9, DTL, RAPGEFL1, COL4A6, SNRNP40, KATNBL1, HNRNPH3, MST1R, CENPU, NCKAP1, TWF1, CTPS2, MPRIP, RRP7A, COL17A1, WDR12,
GSAP, FUT3, COA3, RBMX, CCNF, HSPE1, PTBP1, LY6D, MTHFD1, VANGL1, CCDC86, MRPS35, PUM3, CCDC59, VRK2, DPH2, ARHGDIA, KBTBD2, TMEM11, CYCS, YAF2, VAV3, PLEK2, SNX5, PCLAF,
PTS, EPHA2, URGCP, PHF11, CYREN, RAB33B, GCFC2, NRIP1, AQP3, NNT, ADGRA3, ANAPC1, VWF, TRA2B, TUBGCP3, HIPK3, ABT1, TDP1, HLF, HNRNPF, POGK, UGT2B10, KRT18, HNRNPD, COL4A1,
TIMM23, GMFB, MTPAP, PPP2R2A, KRT6B, SYNE2, DNAJC2, PPP1R8, CBFB, YJU2, LOC102724594, GUF1, SPARCL1, SNRPG, HSPA8, WDHD1, YWHAE, HOXA2, MRPS16, KANK1, ACOT9, CHN1, WDR82, UMPS, PLEKHJ1,
EIF6, PRKX, PRRG4, WDR74, IFRD2, PITPNB, ZMYND11, TCOF1, RAD54B, CSRP3, MED28, ASF1B, CTPS1, HRAS, PLOD3, NSD2, OVOL2, LAMB1, SNRPF, ST14, RAB11FIP2, POLK, CHAF1A, NCAPG2, AKR1D1,
C1GALT1C1, HMGA1, DNAJC5, PSMD14, MAPK13, PTK6, MGMT, CD44, CLCA2, TMEM243, ZFP37, GEMIN2, TTC19, NT5E, ESRP1, AUNIP, TRDN, TGFBR2, LAMTOR3, CNTRL, SMARCB1, CBX5, DONSON, ECPAS, POLR3E,
INPP1, AIMP2, RRS1, PTPN13, ACTN1, CTAGE8, MYBBP1A, MCUB, ZDHHC13, PAGR1, TMEM204, BCHE, CEBPG, HNRNPDL, GGCT, TMEM33, AK6, TMED1, CCNC, SET, GART, TRIB3, AMMECR1, EIF4G1, ATIC,
CAPZA1, TFDP1, TNIP3, LSM6, SELENOT, ADAMTS3, THUMPD2, FNBP4, COX6A2, ANP32E, ARTN, ITGB5, KCTD15, PALB2, AVEN, KAT2B, NUDT1, PRDM13, MTHFD2L, LTBR, S100A10, PPP3CC, DNAAF5, EEF1AKMT3, DUSP11,
SIAH2, GOLT1B, SPTLC1, GDF15, KIFC1, BAZ2B, KLHL2, CDC45, NEMP1, LSM7, TRAF4, RBM10, TSPAN14, TACC2, MIS18A, WDR77, CSTA, NDC1, DDX47, MYL2, RNF146, POLD3, AEN, SH3TC1, CDC42SE1,
FJX1, SPRR2B, APOBEC3C, LSM3, S100A6, TOMM34, FOXJ2, XRCC5, MRPL11, RAB27A, UCHL5, LY6E, HOXA10-HOXA9, TNNI2, MTX2, SMC5, NEK3, SMPX, RPS6KA4, AP1M2, MAT2B, SLURP1, CAND1, ARMCX5, DHX30,
RIOX2, HERC6, DUOX1, KAT5, SLC3A2, NUCKS1, CNIH4, ZHX2, GNG10, SRC, UBE2D3, GABPB1, HOXA10, FAM111A, ANXA7, SDAD1, PES1, NFE2L2, NOC3L, ZC3H4, SLC25A2, RPL36AL, CDX1, VTI1B, ORC6,
SNRPB, MAP2K4, HAT1, COQ2, REEP4, ZNF274, DCPS, TP63, CASD1, SLC7A5, EWSR1, PLBD1, MCM6, CENPQ, LPAR2, HAUS7, RIOX1, CCT4, SUCLG2, HOXA5, HNRNPK, SHMT2, EHF, CDC25C, RNPEP,
DSC3, YWHAH, MRPL4, TOPORS, TRAF1, DNA2, TXNDC15, ZYX, PSMA4, FOXE1, PRR11, MAPK1IP1L, CCL19, MAGOHB, CLCC1, FKBP11, FABP4, TXNDC9, DNM1L, PHC2, MYH6, GALNT12, IGFBP7, SERPINB2, TYMS,
CAB39, RAB27B, TSR1, CUL5, TP53I3, GMNN, ZNF282, LAMP5, NCOR1, SNRPD3, THAP4, TVP23B, CLDN7, PHLDA3, PDS5A, PRPS2, GYS2, KLF5, GFUS, HOXB9, UXT, ASAP2, ADCY8, CCDC91, COX10,
GJB3, MYH7, HMBS, MARCHF7, LOC128966597, PDGFA, LARP7, CDC123, GPN1, PDLIM2, SRSF4, CAPN2, VPREB1, CNKSR1, RRM1, CYP7A1, KLK8, DEAF1, THOC6, ARFGAP2, RPAP3, ERBB2, SRSF7, COL4A2, MRPL9,
LSM8, KRT4, DDX28, SULT1E1, TIMM8B, ECM1, NUP205, STYK1, SDC1, MRPL35, DHFR, PSMA2, ARF6, FCER1A, CCND2, CDK2AP1, OXCT1, GNA15, ZFP30, CUL4A, CDK6, SPRY1, PPP2R1A, RRN3, CALML5,
MANSC1, ITGA6, AHSA1, ESPL1, DDX60, ITPA, CCND1, F8A2, NUP42, PRMT5, UFC1, RGS20, HAUS4, ZNF33B, CCDC81, IGFBP4, RGS2, IL12RB2, RBM47, DDX56, XPO7, ADH1C, CCT3, VDAC1, FOXF2,
ZFX, KYNU, PRMT1, SRP9, PTPRZ1, ATAD2, RBPMS, SLC7A1, ACIN1, HEATR3, LINS1, TUBGCP4, MTERF3, SETMAR, SLIRP, HMGB3, ZBED2, CBLL1, SMYD2, MYOT, HMGCS1, PROSER1, ENG, GPD2, CLOCK,
NLE1, VPREB3, TMSB4X, ERAP2, SF3B3, NUP37, S100A11, CASP4, B4GAT1, CHTOP, CA3, CLDN1, VIM, ATRIP, NHP2, LOC124907012, TNNT3, NPM1, USP13, TTLL12, HELLS, HINT1, HMGN4, HOXB2, NOP2,
NDUFC1, PARP2, GGH, HADH, EIF4A1, ETV4, NIBAN1, PMCH, PHF14, MOK, POLR2D, COPS7A, MCTS1, QTRT1, CAPN15, URM1, CCT6A, NUP62, ELMO3, TUBGCP5, PNN, ANP32A, ZNF750, ADNP, APOL6,
LRFN4, LOC124905557, TOMM22, HUS1, TOR3A, PTBP3, TRIM5, RHBDF2, DHRS7, CLPX, COPS3, ALCAM, CARM1, FSTL1, IPO4, KIF22, CRYZ, ETS2, POU5F1, TSPO, POLR1G, SVIL, FXYD5, PUDP, TPM3,
GPRC5A, TGM3, BNC2, UBA3, MAGEA10, GPHN, LARP4, CPEB3, PTMA, RBMS1, UBE2G1, RCC1L, METTL4, MAP3K20, LIN9, NME1, IL1R2, KRT16, NOP14, LOXL1, DDX23, CENPC, TSSC4, SAV1, CDC6
